Organism: Homo sapiens
Source: Enrichr library LINCS L1000 Chem Pert
Set type: genes differentially expressed after treatment with a drug or compound
Resource: https://clue.io/

Up-regulated or higher (87):
CBFA2T2, RREB1, BATF, MAIP1, AK2, ATP6V0C, EDA, MELK, CCHCR1, PCMT1, ARPC2, ZNF93, MTCL1, AOX1, CAPN9, LAMB4, ZSCAN12, DIPK2B, MRPS16, MVB12B, NPEPL1, MFSD1, MAP2K7, CCDC106, KCNK5,
ZRSR2, ATP6V1C1, ZNF84, ASPN, ZNF839, ZP2, EBP, NRTN, ACTG1, CMAS, SNCA, NOTCH1, NR0B1, MLEC, DSG2, CDH3, NR0B2, CCKAR, IDUA, ALOX5AP, IQGAP1, MTMR7, WSB2, FRMPD1, ASRGL1,
IL22RA1, DLEC1, RPA1, ADH5, NPHP4, MAP2K2, DLGAP4, ZZEF1, COPS7B, REEP4, CCL25, ZZZ3, PKLR, ARID4B, WNT7A, BMAL1, NSUN6, GUF1, NAXD, MEIS3P1, ZNRF4, NBR1, AHCYL2, NR3C1, NCR3,
CLPX, ADRB2, ASB4, TNK2, NRSN2, BCKDHB, ATP2B1, AP1M2, POLR1HASP, ABI2, CLN5, ZYX

Down-regulated or lower (25):
- ABCG1 (ATP binding cassette subfamily G member 1)
- ACTL8 (actin like 8)
- ADCY2 (adenylate cyclase 2)
- ADGRB1 (adhesion G protein-coupled receptor B1)
- AFF3 (ALF transcription elongation factor 3)
- APBB2 (amyloid beta precursor protein binding family B member 2)
- ARMC9 (armadillo repeat containing 9)
- ASMT (acetylserotonin O-methyltransferase)
- BAHD1 (bromo adjacent homology domain containing 1)
- CASP10 (caspase 10)
- CDC42 (cell division cycle 42)
- CYP3A7 (cytochrome P450 family 3 subfamily A member 7)
- DNTTIP2 (deoxynucleotidyltransferase terminal interacting protein 2)
- DSN1 (DSN1 component of MIS12 kinetochore complex)
- EPB41L2 (erythrocyte membrane protein band 4.1 like 2)
- FGA (fibrinogen alpha chain)
- HS3ST1 (heparan sulfate-glucosamine 3-sulfotransferase 1)
- KCNK7 (potassium two pore domain channel subfamily K member 7)
- OTOF (otoferlin)
- PGRMC1 (progesterone receptor membrane component 1)
- PPP1R17 (protein phosphatase 1 regulatory subunit 17)
- SEC61A2 (SEC61 translocon subunit alpha 2)
- SESN1 (sestrin 1)
- SNTB2 (syntrophin beta 2)
- SPAG7 (sperm associated antigen 7)

Gene set: CPC006 SW620 6H-BRD-K45399554-10.0
